Organism: Homo sapiens
Source: Enrichr library LINCS L1000 Chem Pert
Set type: genes differentially expressed after treatment with a drug or compound
Resource: https://clue.io/

Up-regulated or higher (43):
- AKAP8L (A-kinase anchoring protein 8 like)
- DAPK1 (death associated protein kinase 1)
- SAMSN1 (SAM domain, SH3 domain and nuclear localization signals 1)
- GUCY1A1 (guanylate cyclase 1 soluble subunit alpha 1)
- GATM (glycine amidinotransferase)
- SOX9 (SRY-box transcription factor 9)
- FKBP11 (FKBP prolyl isomerase 11)
- WNT5B (Wnt family member 5B)
- RPS4Y1 (ribosomal protein S4 Y-linked 1)
- CACNA1A (calcium voltage-gated channel subunit alpha1 A)
- KRAS (KRas proto-oncogene, GTPase)
- S100P (S100 calcium binding protein P)
- SUB1 (SUB1 regulator of transcription)
- CD36 (CD36 molecule (CD36 blood group))
- SOCS2 (suppressor of cytokine signaling 2)
- UBQLN2 (ubiquilin 2)
- PTN (pleiotrophin)
- MSX1 (msh homeobox 1)
- CD200 (CD200 molecule)
- H1-10 (H1.10 linker histone)
- HMOX1 (heme oxygenase 1)
- TMEM268 (transmembrane protein 268)
- UGCG (UDP-glucose ceramide glucosyltransferase)
- PLCB1 (phospholipase C beta 1)
- NR1H2 (nuclear receptor subfamily 1 group H member 2)
- NQO1 (NAD(P)H quinone dehydrogenase 1)
- ANO10 (anoctamin 10)
- TCTN1 (tectonic family member 1)
- GRWD1 (glutamate rich WD repeat containing 1)
- DUSP5 (dual specificity phosphatase 5)
- BHLHE41 (basic helix-loop-helix family member e41)
- STC1 (stanniocalcin 1)
- ELL2 (elongation factor for RNA polymerase II 2)
- VDAC1 (voltage dependent anion channel 1)
- PI3 (peptidase inhibitor 3)
- LMO4 (LIM domain only 4)
- TXNRD1 (thioredoxin reductase 1)
- DPP4 (dipeptidyl peptidase 4)
- SQSTM1 (sequestosome 1)
- S100A7 (S100 calcium binding protein A7)
- SLPI (secretory leukocyte peptidase inhibitor)
- CYLD (CYLD lysine 63 deubiquitinase)
- BASP1 (brain abundant membrane attached signal protein 1)

Down-regulated or lower (44):
- TBCB (tubulin folding cofactor B)
- CXCL14 (C-X-C motif chemokine ligand 14)
- CLIC5 (CLIC family member 5)
- GSN (gelsolin)
- SPARC (secreted protein acidic and cysteine rich)
- ANPEP (alanyl aminopeptidase, membrane)
- MICAL2 (microtubule associated monooxygenase, calponin and LIM domain containing 2)
- NREP (neuronal regeneration related protein)
- MEOX2 (mesenchyme homeobox 2)
- DPYSL3 (dihydropyrimidinase like 3)
- MALL (mal, T cell differentiation protein like)
- SFN (stratifin)
- AREG (amphiregulin)
- NEFL (neurofilament light chain)
- FEZ2 (fasciculation and elongation protein zeta 2)
- ACBD3 (acyl-CoA binding domain containing 3)
- TPD52L1 (TPD52 like 1)
- CKB (creatine kinase B)
- FXYD3 (FXYD domain containing ion transport regulator 3)
- EIF4G1 (eukaryotic translation initiation factor 4 gamma 1)
- PRKCZ (protein kinase C zeta)
- CEACAM5 (CEA cell adhesion molecule 5)
- DNAJC12 (DnaJ heat shock protein family (Hsp40) member C12)
- S100A10 (S100 calcium binding protein A10)
- PRAF2 (PRA1 domain family member 2)
- TUBA1A (tubulin alpha 1a)
- ALOX5 (arachidonate 5-lipoxygenase)
- DMAC2L (distal membrane arm assembly component 2 like)
- NDP (norrin cystine knot growth factor NDP)
- SLC26A2 (solute carrier family 26 member 2)
- IQGAP1 (IQ motif containing GTPase activating protein 1)
- TXNDC9 (thioredoxin domain containing 9)
- IGFBP2 (insulin like growth factor binding protein 2)
- KRT15 (keratin 15)
- ADIRF (adipogenesis regulatory factor)
- FABP1 (fatty acid binding protein 1)
- TOP2A (DNA topoisomerase II alpha)
- NRGN (neurogranin)
- KRT18 (keratin 18)
- EIF5 (eukaryotic translation initiation factor 5)
- XIST (X inactive specific transcript)
- SELENOP (selenoprotein P)
- CSTA (cystatin A)
- PTK2 (protein tyrosine kinase 2)

Gene set: LJP009 A375 24H-CH5424802-10
